Organism: Homo sapiens
Source: Harmonizome dataset LINCS L1000 CMAP CRISPR Knockout Consensus Signatures
Set type: gene perturbation
Association: gene-gene associations by differential expression of gene A following perturbation of gene B
Measurement: gene expression by L1000 assay

Increased expression (249):
FABP4, STXBP2, HBB, SYNGR3, CA2, RRS1, SGK1, NEDD9, KRT18, CXCL14, SLC5A6, ADAT1, CEBPA, CCND1, TGFB1, MAGEA3, ANXA3, UCHL1, PTGS2, SPARC, ID3, ADD3, ALCAM, MZT2A, CYP27B1,
AREG, LYZ, PRAME, PCK1, CHKB, SRGN, GNAS, KRT8, SST, ALDH7A1, ARID4A, TNIP1, CDCA4, EEF1A2, NHERF1, SFRP1, GREM1, ALDOA, TPBG, MDFIC, SKAP2, ATP6V0E2, RCN2, SLC31A2, BANK1,
FLNA, TMEM204, GALNT6, CCL5, MICAL2, LMO2, PCSK1N, ATP6V0B, DNMT3A, ANO10, LAGE3, MMP11, HSPH1, STOM, FASN, DCXR, ODAM, SMYD2, CACNA2D2, MVP, GSTM3, SERPINA1, EVI2A, MPO, DCPH1,
KCNN4, ELK3, RASSF2, GFUS, FZD6, CD36, FGFR3, PRSS8, GPX7, CTSS, PRKACB, CAMK2N1, SLC39A8, KRT23, SLC6A8, CST1, EIF4EBP1, METRN, HACD2, ALDH1A1, AOC3, GIMAP4, COMMD8, LAMP3, ITGA6,
GGH, ISG20, JCHAIN, PLIN1, ATOX1, MCUR1, PLEKHB1, CNN2, FABP1, LSM5, BASP1, WIPI1, WIF1, LAMA5, SPARCL1, GJA1, ANXA1, ADIPOQ, TM4SF1, TOB1, S100A8, CYTIP, TMEM50B, IFNGR1, AQP3,
RGS4, SURF1, COX7A2, DCAF10, MT1G, SRPRB, NPEPL1, CRIP2, QDPR, MT1F, F2R, CYFIP2, ATP6V1H, SFTPD, DDHD2, FSCN1, JADE2, ID1, ATP5F1E, CD74, CDKN1A, BAMBI, LGALS2, LSM1, PTK2,
NHS, WWC1, ATP6V1D, NDUFB1, KLRB1, ALDH5A1, HDDC2, MMD, LPIN1, RNASE6, BDNF, TSPYL4, APOD, GCH1, MT1H, MT2A, CAD, CYP4B1, ETHE1, PLPBP, MECOM, MYH10, GPR171, IFITM1, ACAA1,
MARCKSL1, TFF1, CLDN3, SESN1, NCALD, RHOB, SLIRP, ZMAT3, DEFA4, STAT3, HSPB1, RUNX3, GAD1, RAB11FIP1, BGN, LY75, DKK1, SULT1A1, ARHGAP25, MDK, ATP9A, RGCC, UBE2E3, PRB3, PDLIM7,
ACTN1, CLIC3, ISYNA1, C3, LINC00623, NANS, SYNGR2, CYTL1, THBS2, FOLR1, ATP13A2, EAPP, PRKCZ, ARHGEF3, LTF, LY96, POMZP3, DRAM1, IL7R, PPP3CA, TSPAN13, COX5A, TMED3, GZMK, DYNLT1,
SEMA3C, CD93, LXN, PIGP, NAAA, SPINT2, S1PR4, SORBS3, OLFM4, FABP5, CAMP, IFT25, EDN3, CETN2, MBOAT7, NDUFB5, S100A10, TMEM243, MRPL19, FILIP1L, TP53I3, POU4F1, RRAGA, CPNE1

Decreased expression (249):
SSBP2 VEGFA ZDHHC6 TIMM22 SPRED2 CP STK26 KDM5D ALDH1A2 EIF1AY RPS4Y1 GPR88 CHIC2 SERPING1 ASS1 NAMPT NAV3 DUSP5 PRUNE2 ZBTB18 FMO3 CNPY3 HNMT DHFR RAD23B
SPRY1 ADAMTS5 PTN IGFBP5 CD1E COLEC12 CYP1B1 HMGB2 BRCA1 GALNT7 SCN3A SERPINB2 PER2 ATF4 CCL20 SPRY2 CNR1 OGT VNN1 NID2 TNC ABCG2 CHAC1 ANXA10 PTBP2
GLUL TENM1 TRIB2 TBL1X PSMB9 INSM1 DKFZP586I1420 HAL FIS1 OLFML2A TXNIP RTN2 TRAPPC3 SFRP4 SPON2 LYST VCAM1 ACTA1 HMGN5 CDO1 PTEN WASHC4 FEM1C SERPINB4 CHI3L2
AOC1 NPM3 CYP2C18 RSRC2 MMUT CCNB1 DNAJC7 TDO2 FRY SLN TMEM100 RFC5 TTC17 SRD5A1 TM9SF3 ACTC1 PBX3 MYOT MPPED2 INSR NEO1 KIAA0930 PTP4A2 CES1 MYBPC1
THSD7A TBC1D12 PDE10A AGAP1 MMP10 GRAMD4 RAD21 BCHE GAP43 PELI1 ADGRA2 KLHL41 CORO2B TREM1 NES NTS TLK2 CCL4 DDX3Y CYP2E1 HIRA ARGLU1 MNS1 UBR2 ZNF518A
MUC4 CALCA TMC5 KCNN2 CD81 LUC7L3 OSR2 DDX11 SATB2 CD1B TMEM158 PAN2 MED1 AKAP8 GBP2 USP9Y ARPP19 SNCAIP TAF5 IFI44L TMOD1 IGFBP1 CYP3A5 CXCL5 OGA
CFHR4 C1S HNRNPH3 PACSIN2 GCLC TUBB2A MAFB RCBTB2 ADAMTSL3 SOX11 DPYD MAMLD1 PDE4DIP LCK HNRNPA2B1 OLFML2B WT1 PON1 ISL1 FBXO3 CEP55 ASNS NREP CYP2C9 CTBP2
CD163 HELLS GABRE HMGCS1 ATP8B4 GNMT HLA-DQA1 JARID2 PCSK1 EPHX2 PDLIM1 PRPS1 SERPINF1 ARHGDIB COL1A2 HSD17B6 MCOLN1 KIF11 ARHGEF7 PLAAT3 PHLDA2 BRD1 TTN CHEK2 NAPA
CPM MAOB MRPL16 HBEGF ITGA7 RAB23 RBPJ CLEC5A GATA6 MCM5 ARHGAP19 CYP2C8 CITED1 DPY19L2P2 PPP1CC DEPP1 STAG2 CSRP3 ZNF711 FXYD1 CYP2A6 MAP1A SREK1 ZIC3 SGMS1
HMGXB4 RGN GPM6A LYN PPM1E CYP7A1 GSTA4 PLXDC1 ADRB2 PRIM2 FUT1 ALOX5 SPINK2 LEPR RPL10 PYROXD1 XPO7 BCCIP RAB8A IL1RN FAM234B MAOA YBX3 GAL

Gene set: MPZL2
myelin protein zero-like 2. Thymus development depends on a complex series of interactions between thymocytes and the stromal component of the organ. Epithelial V-like antigen (EVA) is expressed in thymus epithelium and strongly downregulated by thymocyte developmental progression. This gene is expressed in the thymus and in several epithelial structures early in embryogenesis. It is highly homologous to the myelin protein zero and, in thymus-derived epithelial cell lines, is poorly soluble in nonionic detergents, strongly suggesting an association to the cytoskeleton. Its capacity to mediate cell adhesion through a homophilic interaction and its selective regulation by T cell maturation might imply the participation of EVA in the earliest phases of thymus organogenesis. The protein bears a characteristic V-type domain and two potential N-glycosylation sites in the extracellular domain; a putative serine phosphorylation site for casein kinase 2 is also present in the cytoplasmic tail. Two transcript variants encoding the same protein have been found for this gene. [provided by RefSeq, Jul 2008] (NCBI Entrez Gene Database, 10205)
Link: https://ncbi.nlm.nih.gov/gene/10205
